Organism: Homo sapiens
Source: Harmonizome dataset Tahoe Therapeutics Tahoe 100M Perturbation Atlas
Set type: drug perturbation
Association: gene-drug perturbation associations by differential expression of gene following drug perturbation
Measurement: gene expression by RNA-seq

Increased expression (100):
HELZ, FAM13A, RBPJ, DDX1, LPIN1, UBR5, GBE1, TRIO, TOP2A, ASCC3, SOX9, SETD5, REV3L, SOS1, FNBP1, NIPBL, SMURF2, CDC27, PCBP2, NRIP1, MSI2, ZMYM2, MEF2A, PTK2, FNDC3B,
ZNF292, SMG7, GULP1, USP9X, TNKS, NUFIP2, CDH10, ENAH, RFX7, DDIT4, AKAP12, VAPA, RPS6, NAMPT, TANC2, MAP3K2, OGA, DST, SRP54, ARID4B, RAB3GAP1, PICALM, MLLT10, WAC, LCORL,
NFAT5, GNA13, ECT2, HMGB2, SEPTIN9, AFDN, RPS6KA3, TENT5A, INSIG2, SSBP2, FHIP1A, GLG1, XRN1, DIAPH3, CASC3, PRRC2C, SPAG9, TTC3, USP9Y, RPS6KB1, CENPF, BCKDHB, AUH, TET2, YEATS2,
PCNX1, MTR, RNF145, AHCTF1, EIF1, GDF15, PKM, BMPR2, ANKRD28, TRIM24, ITGA1, NEK7, KMT2C, ATL2, NAA35, TNRC6B, RAD21, MRPL3, LCOR, GNAS, HSP90B1, MTSS2, SMAD3, P4HA1, CHD1

Decreased expression (100):
- VCL (vinculin)
- IGF2 (insulin like growth factor 2)
- FMN1 (formin 1)
- RBMS3 (RNA binding motif single stranded interacting protein 3)
- BCAS3 (BCAS3 microtubule associated cell migration factor)
- SYT1 (synaptotagmin 1)
- RNF213 (ring finger protein 213)
- SLIT2 (slit guidance ligand 2)
- PTPRK (protein tyrosine phosphatase receptor type K)
- PTPRD (protein tyrosine phosphatase receptor type D)
- LIMA1 (LIM domain and actin binding 1)
- BPTF (bromodomain PHD finger transcription factor)
- NRP1 (neuropilin 1)
- MAP1B (microtubule associated protein 1B)
- NALF1 (NALCN channel auxiliary factor 1)
- TMSB10 (thymosin beta 10)
- COL3A1 (collagen type III alpha 1 chain)
- DNM3 (dynamin 3)
- LSAMP (limbic system associated membrane protein)
- PLCB1 (phospholipase C beta 1)
- ZSWIM6 (zinc finger SWIM-type containing 6)
- CDK6 (cyclin dependent kinase 6)
- EGR1 (early growth response 1)
- TPST1 (tyrosylprotein sulfotransferase 1)
- FAM107B (family with sequence similarity 107 member B)
- COL1A1 (collagen type I alpha 1 chain)
- TPT1 (tumor protein, translationally-controlled 1)
- NRG1 (neuregulin 1)
- ANKRD17 (ankyrin repeat domain 17)
- VMP1 (vacuole membrane protein 1)
- APPBP2 (amyloid beta precursor protein binding protein 2)
- CADM2 (cell adhesion molecule 2)
- ANGPT1 (angiopoietin 1)
- RPS24 (ribosomal protein S24)
- LRFN5 (leucine rich repeat and fibronectin type III domain containing 5)
- LGR5 (leucine rich repeat containing G protein-coupled receptor 5)
- ACTG1 (actin gamma 1)
- YWHAZ (tyrosine 3-monooxygenase/tryptophan 5-monooxygenase activation protein zeta)
- CRH (corticotropin releasing hormone)
- SCG2 (secretogranin II)
- HMBOX1 (homeobox containing 1)
- MYO1E (myosin IE)
- HNRNPA2B1 (heterogeneous nuclear ribonucleoprotein A2/B1)
- UNC5C (unc-5 netrin receptor C)
- PDZRN3 (PDZ domain containing ring finger 3)
- CDK12 (cyclin dependent kinase 12)
- PDE10A (phosphodiesterase 10A)
- TLE4 (TLE family member 4, transcriptional corepressor)
- PLPP1 (phospholipid phosphatase 1)
- NCAM2 (neural cell adhesion molecule 2)
- AFF3 (ALF transcription elongation factor 3)
- IER3 (immediate early response 3)
- EIF4A1 (eukaryotic translation initiation factor 4A1)
- MAN1A1 (mannosidase alpha class 1A member 1)
- RPS2 (ribosomal protein S2)
- LPP (LIM domain containing preferred translocation partner in lipoma)
- ITPRID2 (ITPR interacting domain containing 2)
- TPM4 (tropomyosin 4)
- MAPK10 (mitogen-activated protein kinase 10)
- STK38L (serine/threonine kinase 38 like)
- ZFHX3 (zinc finger homeobox 3)
- PCNX4 (pecanex 4)
- TMEM108 (transmembrane protein 108)
- LOC102724023 (glutamine amidotransferase class 1 domain containing 3B)
- AKAP9 (A-kinase anchoring protein 9)
- TPM1 (tropomyosin 1)
- PDE3A (phosphodiesterase 3A)
- TIMP2 (TIMP metallopeptidase inhibitor 2)
- DCBLD2 (discoidin, CUB and LCCL domain containing 2)
- PLAT (plasminogen activator, tissue type)
- TRPS1 (transcriptional repressor GATA binding 1)
- SOX4 (SRY-box transcription factor 4)
- VGF (VGF nerve growth factor inducible)
- MAP4 (microtubule associated protein 4)
- GRIK5 (glutamate ionotropic receptor kainate type subunit 5)
- CHD4 (chromodomain helicase DNA binding protein 4)
- NFE2L2 (NFE2 like bZIP transcription factor 2)
- RABGEF1 (RAB guanine nucleotide exchange factor 1)
- SMARCC1 (SWI/SNF related BAF chromatin remodeling complex subunit C1)
- DSTN (destrin, actin depolymerizing factor)
- KLHL13 (kelch like family member 13)
- DDX5 (DEAD-box helicase 5)
- EFNA5 (ephrin A5)
- TNFRSF19 (TNF receptor superfamily member 19)
- HSPA5 (heat shock protein family A (Hsp70) member 5)
- KLF7 (KLF transcription factor 7)
- GNB1 (G protein subunit beta 1)
- RIGI (RNA sensor RIG-I)
- SCAPER (S-phase cyclin A associated protein in the ER)
- HNRNPK (heterogeneous nuclear ribonucleoprotein K)
- CPNE8 (copine 8)
- STAT1 (signal transducer and activator of transcription 1)
- ATRNL1 (attractin like 1)
- ARHGAP24 (Rho GTPase activating protein 24)
- DYNC1H1 (dynein cytoplasmic 1 heavy chain 1)
- ANKS1B (ankyrin repeat and sterile alpha motif domain containing 1B)
- MALT1 (MALT1 paracaspase)
- ARID1B (AT-rich interaction domain 1B)
- MTHFD1L (methylenetetrahydrofolate dehydrogenase (NADP+ dependent) 1 like)
- ZNF609 (zinc finger protein 609)

Set: Ranolazine_CHP-212
Ranolazine perturbation in CHP-212 cell line (Tahoe Therapeutics)
